# GSK3A knockdown 96h MCF7

Organism: Homo sapiens
Source: Enrichr library L1000 Kinase and GPCR Perturbations
Set type: genes differentially expressed after knockdown, knockout, mutation or overexpression of the named gene
Resource: https://clue.io/

Up-regulated or higher (300):
AAK1, ABCD1, ABL2, ACOX1, ACSL6, ACTG1, ADAM18, AGTR2, AHI1, AIRE, AKIRIN2-AS1, ANKRD34C, ANKS1B, APBA3, ASIC3, ATG12, ATXN7L1, AVPI1, B3GALT5, BAIAP2, BAIAP2L2, BLZF1, BORCS8, BTBD18, BTRC,
CAB39L, CACNA1I, CACNG1, CBLL1, CCT8, CDK20, CDK3, CERK, CERNA1, CHRNE, CIAO2B, CLN8, CLP1, CLUHP3, CMAS, COPE, COQ8B, CRHR2, CRYBB2P1, CRYBG2, CYP2U1, CYRIB, DAGLA, DAPP1, DBT,
DDX21, DEXI, DHRS12, DHRS7, DIAPH2-AS1, DKFZP434C153, DLGAP2, DOCK6, DTNB, DUSP26, DUSP8, DYNC2LI1, EDA, EDRF1, ELF4, EMC2, EPB41L5, ERC1, ERICH1, FAM163A, FBXL12, FBXO2, FICD, FMO6P, FRAS1,
FSHB, GALR3, GARNL3, GBF1, GDNF, GEMIN7, GFOD1, GFRA2, GH2, GHRHR, GIPC2, GML, GNAT3, GNRHR, GOLGA8G, GPR107, GPR3, GTF2F1, GTPBP1, H2BC11, HCG4B, HCRT, HEMK2, HEPH, HKDC1,
HMGCS1, HNF4G, HR44, HTR1B, HYAL4, IDS, IFIH1, IFNA2, IFT54, IL11, IRS4, JMJD6, KCTD13, KIR2DL1, KIR2DS4, KLHL18, KLHL35, KRT32, KXD1, LATS1, LCOR, LIN7B, LINC00115, LOC100093698, LOC100131825,
LOC100287483, LOC155060, LONRF3, MACO1, MAFG, MAPK1IP1L, MBL1P, MC3R, MCF2, MEFV, MFSD11, MGAT5, MLN, MPP2, MPP3, MRAS, MTM1, MTMR9, MTNR1A, MTO1, MUL1, MYH15, N4BP1, NCKIPSD, NDUFAF7,
NECAP1, NECTIN1, NEURL1, NFKBIB, NPHP4, NPVF, NPY2R, NRG1, NTNG1, NUP58, OPRK1, OR1E1, OR7A10, OR7E19P, OSBPL2, OTOF, P2RY1, P2RY2, PAFAH2, PCDHB6, PCNX2, PDAP1, PDE7B, PDPR, PES1,
PEX16, PEX5L, PFKFB2, PI4K2A, PIWIL2, PLA2R1, PLEKHG3, PLPPR2, PMFBP1, PMS2P4, POLR2C, PPP2R5B, PPP4R2, PRAMEF12, PRDX2, PROP1, PRPH2, PRRG2, PSMD9, PSME3IP1, RAD52, RBM26, RBM34, RCVRN, REEP2,
REPS1, RGS11, RGS12, RGS6, RIOK2, RNF126P1, RNF25, RNF6, RPS13, RPS28, RSRC2, SAGE1, SCN4A, SDHB, SEC24D, SERTAD3, SIRT4, SIRT7, SKIL, SLC12A4, SLC24A2, SLC25A30, SLC28A1, SLC49A3, SLC5A7,
SNX16, SP2, SSX3, SSX7, STMN4, STRN, STYK1, SUGP1, TACR1, TAP2, TAS2R13, TAS2R8, TBR1, TFE3, TGM5, THPO, TIAM1, TIMM17A, TLL2, TLR4, TLX1, TMC7, TNFSF9, TNK1, TPT1,
TRIM15, TRMO, TRPM6, TSHB, TSKS, TUBBP5, UBR4, UBTD1, UBXN1, UNC93A, USP12, USP36, VPS53, VPS9D1, VWA7, WBP4, WNT11, WNT3, WNT6, WRNIP1, XAB2, XIAP, XPA, YWHAH-AS1, ZBTB7A,
ZC3H15, ZFHX2, ZFP2, ZNF112, ZNF174, ZNF197, ZNF222, ZNF225, ZNF226, ZNF234, ZNF263, ZNF274, ZNF3, ZNF324, ZNF35, ZNF44, ZNF442, ZNF460, ZNF484, ZNF576, ZNF614, ZNF701, ZNF821, ZXDB, ZZEF1

Down-regulated or lower (300):
AARSD1, ABCB9, ABI2, ACO1, ADGRF1, ADRA2B, ALDOAP2, ANAPC1, ANGEL1, ANP32A, AOC4P, AQR, ARHGAP1, ARL3, ARL4D, ASIP, ASMT, ATF2, ATF6B, ATXN3, BAG3, BAMBI, BCR, BRSK2, BUB1,
C13ORF41, C14orf93, C2CD5, C5, CACNA2D1, CALCR, CASP2, CBLN1, CCDC33, CCHCR1, CCL16, CCNB2, CCND1, CDC14A, CDC25C, CDC7, CDK13, CENPI, CENPO, CEP152, CEP83, CGREF1, CHRNA10, CLOCK, CNDP2,
CNTRL, CROCCP3, CSE1L, CSNK2B, CSRP1, CSTF1, CSTF2T, CTSD, CYP2R1, DCC, DNAI1, DNAI2, DOCK5, DPAGT1, DPF1, DPH5, DRC3, DSTNP2, E2F8, EEF1G, EEF2KMT, EHMT2, EIF4EBP2, ELP4, EMILIN2,
EP400, ETAA1, ETV3, EXO1, F11, F2RL3, FANCA, FARS2, FOXE3, FOXP3, FRMD8, FSHR, GABRD, GABRR2, GCDH, GDAP2, GGA2, GLE1, GLP1R, GLRA1, GPR4, GPR75, GRID2, GSTCD, GTF3C4,
H2AC15, H4C13, HAT1, HAUS5, HLA-DOA, HLTF, HOXB3, HOXD9, HRH2, HRH3, HSPB1, HTR5A, HTR6, HUWE1, HYDIN, IBSP, ICE2, IMPG2, INPP5B, INPP5K, IRGC, ITIH3, JPH2, KCNA5, KCNH4,
KCNJ5, KCNK15, KIAA0509, KIF15, KIF2A, KMT5A, KNTC1, KRTAP5-9, KSR1, LINC00474, LMTK2, LOC100294145, LOC730227, LRP1B, LRRC14, LSM5, LSM6, LUZP4, MAP2K5, MARK2, MDC1, MED20, METRN, MIF, MINAR1,
MIR600HG, MKI67, MOB1A, MOS, MPHOSPH9, MRPS16, MRPS18B, MTA1, MTFR1, MTHFD1, MTHFD2, MTHFR, MTHFSD, MTOR, MTREX, MYC, MYCBP, MYEF2, MYOG, NAGLU, NCAPG, NEIL3, NEMP1, NEU3, NEUROD4,
NHLRC2, NR2F6, NRF1, NSL1, NUP85, NUP93, OCLM, OR1F2P, OSGEPL1, PARP1, PARP16, PARP2, PAX3, PCNA, PDE6A, PDS5A, PIGH, PKP4, PLK4, PNPLA2, POLA1, POLR2D, PRCP, PREX2, PRKACG,
PRORP, PRR3, PRUNE1, PSME2, PSME3, PSPN, PTBP1, PTPN1, PUM2, PVT1, RAD17, RAE1, RBFA, RECQL5, RFC1, RFC4, RGR, RIBC2, RIN3, ROCK1, RPA1, RPA3, RPL12, RPL13A, RPL19,
RPL23A, RPL24, RPL3, RPL30, RPL39, RPL7A, RPL8, RPN1, RPS10, RPS15A, RPS16, RPS18, RPS19, RPS23, RPS24, RPS3A, RPS6, RPS6KA6, RPSA, RRP7A, RSPH14, RUNX1, RUNX2, SEL1L, SIRT5,
SLC18A3, SLC19A4P, SLC1A5, SLC24A1, SLC25A21, SLC28A2, SLC35A1, SLITRK2, SMAD4, SMC4, SNRPC, SNX6, SPEN, SPIDR, STAU2, STIL, STMN1, SYF2, TBC1D29P, TBC1D31, TBX6, TEX261, TM7SF3, TMCO6, TMED10,
TMEM165, TPD52L2, TRBV10-2, TRIM27, TRIM66, TRMT9B, TTC31, TTK, TTLL5, UBE2D2, UBE2NL, UBE4B, USP49, VANGL1, VDAC1, VPS50, WDR5B, WDR76, YY1, ZBTB14, ZCCHC4, ZIM2, ZMYM4, ZNF142, ZNF76
